# Class Gata3 Reprograms Gain GSE99479 6

Organism: Homo sapiens
Source: Enrichr library RNAseq Automatic GEO Signatures Human
Set type: genes differentially expressed between conditions of a GEO RNA-seq study

Up-regulated or higher (250):
RBP4, PHLDB1, LRRN1, BTG2, BMP1, TPD52L1, ROBO1, LDLRAD3, ZNF608, QSOX1, S100A9, THY1, GPNMB, IFI30, AQP1, CAMK2B, ABCC3, TGFBI, TMC5, GLT8D2, PMEPA1, MAP1A, BAMBI, S100A4, PLCD3,
SNCG, MYO1B, PXDN, PCNX1, MAOB, P3H2, TIMP2, PTPRS, ZNF488, TUBB3, MFGE8, SACK1F, GAS6, L1CAM, SLC25A48, CLSTN3, NEO1, GNAI1, CCN1, NTN4, ITGA6, SOX9, ATP2A3, CYP1A1, MCC,
CLEC3A, HTRA1, SUSD5, DOCK5, SP6, CTSL, TUBA1A, SLC16A9, BAHCC1, IVL, ELF3, S100A14, KIAA1671, BST2, TIMP3, VTCN1, SCCPDH, ANTXR1, MMP16, INSYN1, SERPINH1, TGFB2, SCIN, SDC3, DERA,
PADI3, PSAT1, AHNAK2, ERVMER34-1, FAT2, HLA-B, ATP2B4, LGALS3BP, COL5A2, ANXA1, TUBB2B, ADAMTS15, FSTL1, AZGP1, MYH9, PLEKHG4, ACTN1, MFAP2, SYBU, TRIM29, IGFBP7, MATN2, ALS2CL, ATP1A1, EGLN3,
SAMD4A, CTC-432M15.3, TMPRSS2, CDKN1A, RNF145, NFIB, TNS3, TP53I11, PADI2, TPM1, AOC1, DEGS1, SOX13, CYFIP2, TP53I3, TXNIP, NABP1, COL6A1, LAMC2, CAVIN1, EFNB2, BARX2, CCNJL, PAMR1, ENC1,
CDK18, LTBP2, NPTXR, CRIM1, VWA5B2, BGN, PLAU, SULF1, PLXNA1, WWTR1, EXT2, GOLGA8B, OBSL1, GRAMD1B, CDH3, MCAM, BCAN, TINAGL1, GRAMD2A, RETREG1, PDLIM7, SUSD2, ZFP36L1, CHD5, LDHB,
TNFAIP2, TNC, LYPD6B, PIP, OAT, SCARB1, HSPG2, C1orf21, KLRG2, THRSP, TLN1, GAB2, ATP1B1, NQO1, LIFR, EPHX1, LIMCH1, EPAS1, STEAP3, ECE1, COL5A1, PIK3R3, FJX1, NPR3, DTX4,
THBS1, SYNPO, ADCY2, ACTA2, AC090094.1, RBBP8, PCDH18, GJA1, TMEM43, GLDC, TNS1, GJA5, CHRD, ASS1, CDC42EP3, F2RL1, PRSS23, ABCC1, KRT16, PNPLA3, SMAD3, PSMB8, ODC1, FGFR1, KIRREL1,
FOSL2, FBLIM1, CYTH3, EDNRB, PAM, S100A8, HLA-A, EEF1A2, ITGB5, FHOD3, FLNA, PLEKHG4B, FYB2, RND3, CLMP, RASL11B, LAMC1, SCUBE2, BACE2, FGFR2, CCN5, TMOD2, MRC2, PELI1, CD36,
IGF2BP2, TUBA4A, PRNP, MYO18A, FBXO32, PCDHGB5, BOC, GLB1, DDIT4, CHST15, VOPP1, CITED2, NES, C3, LAMB1, ITGA3, PLK2, WNT9A, CSRP1, LAMB3, PFN2, GALNT2, OSMR, MDK, CLSTN2

Down-regulated or lower (250):
ABCA12, ABCC11, ABCC12, ACOT2, ACOT4, ADD3, ADM, AGR2, AGR3, ANXA6, ANXA9, AP3S1, AR, AREG, ARFGEF1, ARFIP2, ARHGEF28, ARL5B, ATIC, ATP6V1G1, BARD1, BHLHE40, BLVRA, BNIPL, BROX,
C3orf52, C5orf24, C9orf152, CAB39L, CADM1, CAP2, CAPG, CARNMT1, CCDC85A, CDC20B, CERS6, CHD3, CHPT1, CLMN, CNOT6, COMMD10, CREB3L4, CYCS, DAAM1, DBNDD2, DCP2, DCPH1, DDAH1, DLG2, DNAJA4,
DPY19L1, ECT2, EHHADH, EIF1AX, ELAPOR1, ELOVL2, ENOPH1, EPB41L3, ERGIC1, ESR1, EXOC2, FAM177A1, FAM8A1, FBP1, FKBP4, FMN1, FN1, FOXA1, FZD4, GAB1, GASK1B, GATA3, GHR, GMFB, GNA13,
GNB4, GNG11, GNPNAT1, GOLM1, GPC6, GPD1L, GPR158, GPR160, GRIK4, H3-3A, HFE, HID1, HINT1, HIPK3, HMGB1, HMGCS2, HNRNPF, HS6ST3, IGF1R, IGFBP4, IGFBP5, INHBB, JPH1, KAZALD1, KCNK5,
KCTD6, KDM1B, KDM7A, KIAA0040, KIF13A, KIF13B, KLHL13, KLHL23, KRT23, LIMS1, LIN28A, LIPH, LRIG3, LRRC59, LRRN3, LURAP1L, LYPLA1, MACIR, MAGED2, MAGI3, MAP6D1, MAPK13, MATN3, METTL15, MICU2,
MKX, MPHOSPH6, MPP7, MRPL42, MYB, MYBL1, MYRIP, MZT1, NAALADL2, NBL1, NEBL, NKAIN1, NOD2, NPEPPS, NPY1R, NR5A2, NRAS, NRCAM, NUDT12, NXPH3, OLFML3, OSGIN2, OTUD6B, PALLD, PANK3,
PAPSS2, PARD6B, PBX1, PCNP, PDLIM5, PEG10, PGR, PI4K2B, PIGW, PKD1L1, PLCB4, PPM1K, PPP1R2, PPP3CB, PREX1, PRKCH, PRKCI, PRLR, PRRC1, PRRG4, PTBP3, PTGER3, PTGER4, RAB11A, RAB18,
RAB27B, RAB2A, RABEP1, RAD23B, RALGPS2, RBM24, RBP7, REEP3, REEP5, RMND1, RNF11, SCAMP1, SEMA3C, SEMA6A, SERPINI1, SERTAD4, SETD7, SGK3, SGMS2, SH3BGRL, SIDT1, SKA2, SLC16A6, SLC20A1, SLC25A24,
SLC35D4, SLC35F2, SLC40A1, SLC9A2, SMIM14, SMIM15, SMYD2, SNAP23, SNAPC3, SNX24, SORD, SORD2P, SOWAHA, SP4, SPIN4, SPTSSB, SQOR, SRARP, SRP9, ST6GALNAC2, STAM2, STARD10, SVIP, TC2N, TGFBR1,
THSD4, TLCD4, TMEM167A, TMEM263, TMEM268, TMPRSS13, TNIK, TOB1, TPD52, TPMT, TRIM3, TRPV6, TSPAN13, TTC39B, UBE2V2, UBE2W, VAMP4, VAMP7, VAV3, WIPI1, WWP1, XBP1, YAP1, ZBTB6, ZFPM2

Study: GSE99479
